Gene list: econazole-6008
Species: Homo sapiens
Database: Harmonizome dataset CMAP Signatures of Differentially Expressed Genes for Small Molecules
Set type: small molecule perturbation
Association: gene-small molecule associations by differential expression of gene following small molecule perturbation
Measurement: gene expression by microarray

Increased expression (99):
- ALDH1L1 (aldehyde dehydrogenase 1 family member L1)
- ANG (angiogenin)
- ARNT (aryl hydrocarbon receptor nuclear translocator)
- ASH1L (ASH1 like histone lysine methyltransferase)
- ATF3 (activating transcription factor 3)
- ATXN2L (ataxin 2 like)
- B3GNT4 (UDP-GlcNAc:betaGal beta-1,3-N-acetylglucosaminyltransferase 4)
- BCL2A1 (BCL2 related protein A1)
- BTN2A3P (butyrophilin subfamily 2 member A3, pseudogene)
- C8orf44 (chromosome 8 putative open reading frame 44)
- CA1 (carbonic anhydrase 1)
- CD3D (CD3 delta subunit of T-cell receptor complex)
- CEACAM6 (CEA cell adhesion molecule 6)
- CES3 (carboxylesterase 3)
- CGA (glycoprotein hormones, alpha polypeptide)
- COL14A1 (collagen type XIV alpha 1 chain)
- COPG2IT1 (COPG2 imprinted transcript 1)
- CYP4F11 (cytochrome P450 family 4 subfamily F member 11)
- DAPK1 (death associated protein kinase 1)
- DDIT3 (DNA damage inducible transcript 3)
- DDIT4 (DNA damage inducible transcript 4)
- DNAJB12 (DnaJ heat shock protein family (Hsp40) member B12)
- DNAJB9 (DnaJ heat shock protein family (Hsp40) member B9)
- DZANK1 (double zinc ribbon and ankyrin repeat domains 1)
- EGR1 (early growth response 1)
- EIF2S2 (eukaryotic translation initiation factor 2 subunit beta)
- ELK3 (ETS transcription factor ELK3)
- ELOVL5 (ELOVL fatty acid elongase 5)
- FADS3 (fatty acid desaturase 3)
- FBXO40 (F-box protein 40)
- FCN2 (ficolin 2)
- FOS (Fos proto-oncogene, AP-1 transcription factor subunit)
- FYN (FYN proto-oncogene, Src family tyrosine kinase)
- GAS7 (growth arrest specific 7)
- GRK5 (G protein-coupled receptor kinase 5)
- GYPB (glycophorin B (MNS blood group))
- H3C2 (H3 clustered histone 2)
- HFE (homeostatic iron regulator)
- IL4 (interleukin 4)
- INTS1 (integrator complex subunit 1)
- IRF1 (interferon regulatory factor 1)
- ITGAM (integrin subunit alpha M)
- JUN (Jun proto-oncogene, AP-1 transcription factor subunit)
- KCNJ5 (potassium inwardly rectifying channel subfamily J member 5)
- KDM4C (lysine demethylase 4C)
- KHDRBS2 (KH RNA binding domain containing, signal transduction associated 2)
- KLF2 (KLF transcription factor 2)
- KLHL24 (kelch like family member 24)
- LY6G6C (lymphocyte antigen 6 family member G6C)
- MAFF (MAF bZIP transcription factor F)
- MAPK8IP1 (mitogen-activated protein kinase 8 interacting protein 1)
- MEF2D (myocyte enhancer factor 2D)
- MYLK (myosin light chain kinase)
- MYO9B (myosin IXB)
- NAALAD2 (N-acetylated alpha-linked acidic dipeptidase 2)
- NECTIN3 (nectin cell adhesion molecule 3)
- NFE2L3 (NFE2 like bZIP transcription factor 3)
- NPHS2 (NPHS2 stomatin family member, podocin)
- NPY6RP (neuropeptide Y receptor Y6, pseudogene)
- NUDT18 (nudix hydrolase 18)
- NUP50 (nucleoporin 50)
- NUPR1 (nuclear protein 1, transcriptional regulator)
- OASL (2'-5'-oligoadenylate synthetase like)
- PAX9 (paired box 9)
- PHLDA1 (pleckstrin homology like domain family A member 1)
- PIK3CD (phosphatidylinositol-4,5-bisphosphate 3-kinase catalytic subunit delta)
- POLDIP3 (DNA polymerase delta interacting protein 3)
- POPDC3 (popeye domain cAMP effector 3)
- PPP1R15A (protein phosphatase 1 regulatory subunit 15A)
- PSG6 (pregnancy specific beta-1-glycoprotein 6)
- PTGES (prostaglandin E synthase)
- RHBDD3 (rhomboid domain containing 3)
- RND1 (Rho family GTPase 1)
- S100A9 (S100 calcium binding protein A9)
- SBNO1 (strawberry notch homolog 1)
- SEC24A (SEC24 homolog A, COPII component)
- SERPINA3 (serpin family A member 3)
- SFTPB (surfactant protein B)
- SIRT4 (sirtuin 4)
- SLC47A1 (solute carrier family 47 member 1)
- SLC6A8 (solute carrier family 6 member 8)
- SLC7A11 (solute carrier family 7 member 11)
- SMARCD1 (SWI/SNF related BAF chromatin remodeling complex subunit D1)
- SUGP1 (SURP and G-patch domain containing 1)
- TCEAL2 (transcription elongation factor A like 2)
- TNFAIP3 (TNF alpha induced protein 3)
- TNK2 (tyrosine kinase non receptor 2)
- TNNT2 (troponin T2, cardiac type)
- TPP1 (tripeptidyl peptidase 1)
- TRIL (TLR4 interactor with leucine rich repeats)
- TRIM3 (tripartite motif containing 3)
- TRMT44 (tRNA methyltransferase 44 homolog)
- UTP25 (UTP25 small subunit processome component)
- VLDLR (very low density lipoprotein receptor)
- ZFP64 (ZFP64 zinc finger protein)
- ZNF391 (zinc finger protein 391)
- ZNF419 (zinc finger protein 419)
- ZNF506 (zinc finger protein 506)
- ZZEF1 (zinc finger ZZ-type and EF-hand domain containing 1)

Decreased expression (99):
ACADSB ACOX3 ACSL4 ALS2CL ANKZF1 ARID3A ATAD5 BTF3P12 C1orf159 C5AR2 CAMTA1 CBR4 CCDC85C CD82 CFAP44 CHML CLN6 CLSPN CNNM4 CRIP1 CYP1A1 CYP2B7P CYP2W1 DSE EIF5A2
FAAP24 FBRS FGL1 FKBP10 FKBP5 GABRA2 GPR19 HOXA4 HOXD11 IFI6 IFT140 IL1RAPL2 INCENP ITPKB KCNF1 MAP3K6 MED15 MICAL3 MRPL44 MTMR12 MYO1E NACA2 NEUROD4 NHLRC2 NUBP2
ONECUT2 OR7E47P PAQR6 PDE12 PITX2 PLA2G10 PLEKHO1 POLH POMT2 PROCR PROS1 PTPRS RAB30 RAB3IL1 RAPGEFL1 RNF43 SAMD9 SDC3 SERGEF SKA1 SLC2A11 SPRYD7 SSBP3 STAG3L1 SUZ12P1
TCTN2 TET3 THBS3 TLR5 TMEM120B TMEM209 TMEM212 TMEM254 TOM1 TRMT9B USP27X VASH2 VAX2 WWC2 XYLT2 ZNF136 ZNF304 ZNF324 ZNF35 ZNF365 ZNF480 ZNF606 ZNF669 ZNF747
